# propranolol mus musculus gpl6885 gse42534 chdir

Organism: Mus musculus
Source: Enrichr library Drug Perturbations from GEO 2014
Set type: genes differentially expressed after treatment with a drug or compound
Resource: http://www.ncbi.nlm.nih.gov/geo/

Up-regulated or higher (490):
2410002F23Rik Abcf2 Abhd17a Acot7 Actb Actn1 Actr3 Adam19 Adipor1 Adsl ADSS AI837181 Aif1l Aimp2 Ak2 Alg5 Angptl4 Ankrd1 Anln Anxa3 Anxa5 Ap1ar Appbp2 Aqp1 Arap3
Arf1 Arf2 Arf6 Arhgap29 Arhgef15 Arl6ip5 Arpc1b Arpc5 Atad3a Atic Atp1a1 Atp5f1c Bmp4 Bola2 Brix1 Bzw2 C1qbp Calm3 Capn2 Cavin2 Cavin3 Cbln1 Ccdc137 Ccdc86 Ccn1
Ccn2 Ccn4 Ccnd1 Ccnd2 Cct3 Cd81 Cdc42bpb Cdca4 Cdca7 Cdk2ap1 Cdk8 Cdv3 Cenpa Ch25h Chchd4 Chic2 Chtop Clptm1l Cmpk1 Cnih4 Col4a1 Col4a2 Colgalt1 Copa Cops2
Cops4 Coq10b Cox18 Cox5b Cox6a1 Crip2 Csnk1e Csnk2a2 Cstf1 Ctps1 Cul7 Cxcl1 Cxcl12 D8Ertd738e Dab2 Dbndd2 Dcakd Dctd Ddx18 Ddx24 Ddx27 Ddx39b Ddx6 Degs1 Dhx15
Dlst Dmac1 Dph2 Dpp3 Dpysl3 Drap1 Dstn Ebna1bp2 Edf1 Edn1 Egfl7 Egr1 Ehd4 Eif1a Eif1b Eif2b4 Eif2s2 Eif3b Eif3d Eif3g Eif3i Eif3l Eif4a1 Eif4ebp1 Eif5
Eif5a Eif6 Elavl1 Elob Elof1 Emc3 Emc6 Eno1 Entpd4 Errfi1 Esam Esm1 Etf1 Ets1 Exosc1 Exosc2 Extl2 Ezr F2r F2rl3 Fam111a Fam162a Fam216a Fam98a Fastkd5
Fbln2 Fermt2 Fez2 Fkbp11 Fkbp1a Fkbp8 Fosl1 Fpgs Frmd6 Fscn1 Fst G3bp1 G3bp2 Gadd45g Galk1 Galnt2 Gapdh Gar1 Gars1 Gart Gcnt2 Gemin4 Ggct Gja1 Glg1
Glrx5 Gm5801 Gm6548 Gnb2 Gnl3 Got2 Gpat4 Gprc5a Gps1 Gpx1 Gpx8 Grwd1 Gspt1 Gtf2f2 Gtf3a Gtpbp4 H13 H2ac10 H2ac11 H2ac12 H2ac21 H2ac22 H2ac7 H2ax H2az1
Hacd1 Hbegf Hdac2 Heatr1 Hgh1 Hk2 Hmga1 Hnrnpa1 Hnrnpab Hnrnpm Hspd1 Hyal2 Igf2bp2 Imp3 Igfbp4 Il24 Ilf2 Imp4 Ino80c Irf3 Isy1 Itga3 Jagn1 Jmjd6 Jpt1
Kansl2 Kctd5 Kdelr2 Klf2 Klf7 Klhdc2 Klra20 Klra4 Lbh Ldha Lmna Lpar6 Lsm12 Luc7l Luc7l3 Ly6a Lypla2 Mak16 Map2k3 Mapk6 Mapre1 Mat2a Matr3 Mbnl1 Mbnl2
Mcl1 Med30 Midn Mlf2 Mllt11 Mmd Mrpl12 Mrpl17 Mrpl28 Mrpl33 Mrpl36 Mrpl43 Mrpl50 Mrps10 Mrps17 Mrps24 Mrto4 Mtap Mtx1 Myadm Mybbp1a Myh9 Naa10 Naca Nap1l1
Nars1 Ndufa10 Ndufaf4 Ndufb8 Ndufs7 Ndufv1 Ndufv2 Ngf Nhp2 Niban2 Nifk Nip7 Nisch Nol10 Nop56 Nop58 Nos3 Npepl1 Npm3 Npm3-ps1 Nrarp Nucleolin Nup85 Oaz1 Pabpc1
Pabpn1 Pbp2 Pcbp1 Pcdh7 Pcolce2 Pdgfa Pdlim1 Pdlim2 Pdlim7 Pes1 Pfdn2 Pfn1 Pgam5 Pgp Pgs1 Phb2 Phf5a Phlda1 Phlda3 Pim3 Pkm Pla2g12a Plau Plaur Plec
Plekho2 Plpp2 Plpp3 Pno1 Poldip2 Polr1d Polr1g Polr1h Ppa1 Ppid Ppif Ppm1f Ppm1g Ppp1ca Ppp1r11 Prc1 Prdx1 Prelid1 Prelid3b Prep Prkacb Prmt1 Prmt3 Prmt5 Psat1
Psmc2 Psmd8 Psme3 Ptp4a2 Ptpre Pum3 Pycr2 Pycr3 Pygo2 Rab11b Ramp2 Ranbp1 Rangap1 Rap1b Rassf1 Rbm28 Rbm42 Rbms1 Rbms2 Rbpms2 Rcl1 Rhob Rin1 Rnps1 Robo4
Rpa1 Rpl10 Rpl19 Rpl29 Rpl5 Rpl7l1 Rpn2 Rps14 Rps15 Rps25 Rps5 Rps9 Rrp12 Rrp15 Rrp1b Rrp9 Rsl1d1 Ryk Sbds Sdcbp2 Sec13 Selenoh Sema4b Septin2 Serbp1
Serp1 Sertad2 Sf3b5 Sfpq Slc12a2 Slc19a1 Slc25a5 Slc2a1 Slc35b1 Slc35c1 Slc75a1 Smn1 Smtn Snrpa Snrpb Srm Srprb Srsf1 Srsf2 Ssu72 Steap2 Strap Stt3b Taf10 Tamalin
Tbc1d2 Tbrg4 Tcp1 Tdrd7 Timm17a Timm8a1 Timm9 Timp1 Timp3 Tinagl1 Tmem184b Tmem234 Tmsb10 Tnfaip1 Tnfaip2 Tnfrsf12a Tpd52 Tpi1 Tpm1 Tpm3 Tpm4 Tpst2 Trappc4 Trim8 Trmt61a
Trub2 Tsnax Tspo Tuba1a Tubb2b Tubb4b Tubb6 Tufm Tulp4 Txnl4a Uaca Uba2 Ubap2 Ube2l3 Uck2 Upp1 Uqcc2 Uqcrc1 Use1 Utp4 Vamp3 Vars1 Vcam1 Vim Wdr1
Wdr74 Wdr75 Wdr77 Wnt7b Wsb2 Wwc2 Xpnpep1 Ywhah Ywhaz Zcrb1 Zfp36l1 Zmpste24 Znrd2 Zpr1 Zyx

Study: GSE42534
